# KPT-330

Organism: Homo sapiens
Source: Enrichr library Proteomics Drug Atlas 2023
Set type: proteins whose abundance changes after treatment with a compound
Resource: https://www.nature.com/articles/s41587-022-01539-0

Up-regulated or higher (148):
- ABHD4 (abhydrolase domain containing 4, N-acyl phospholipase B)
- ADGRG1 (adhesion G protein-coupled receptor G1)
- ADIRF (adipogenesis regulatory factor)
- AKR1C3 (aldo-keto reductase family 1 member C3)
- APOBEC3C (apolipoprotein B mRNA editing enzyme catalytic subunit 3C)
- ARHGEF28 (Rho guanine nucleotide exchange factor 28)
- ASB7 (ankyrin repeat and SOCS box containing 7)
- ASB8 (ankyrin repeat and SOCS box containing 8)
- AZGP1 (alpha-2-glycoprotein 1, zinc-binding)
- BPGM (bisphosphoglycerate mutase)
- BRD8 (bromodomain containing 8)
- C4BPA (complement component 4 binding protein alpha)
- C5 (complement C5)
- CAPN5 (calpain 5)
- CBX8 (chromobox 8)
- CCN1 (cellular communication network factor 1)
- CCN2 (cellular communication network factor 2)
- CCND1 (cyclin D1)
- CCND3 (cyclin D3)
- CCNDBP1 (cyclin D1 binding protein 1)
- CD82 (CD82 molecule)
- CDKN1A (cyclin dependent kinase inhibitor 1A)
- CDKN1B (cyclin dependent kinase inhibitor 1B)
- CELSR3 (cadherin EGF LAG seven-pass G-type receptor 3)
- CEP120 (centrosomal protein 120)
- CHST14 (carbohydrate sulfotransferase 14)
- CLK1 (CDC like kinase 1)
- CMBL (carboxymethylenebutenolidase homolog)
- COQ8A (coenzyme Q8A)
- CPE (carboxypeptidase E)
- CPEB4 (cytoplasmic polyadenylation element binding protein 4)
- CRIP1 (cysteine rich protein 1)
- CSRNP2 (cysteine and serine rich nuclear protein 2)
- CYBRD1 (cytochrome b reductase 1)
- EPHB3 (EPH receptor B3)
- EPN3 (epsin 3)
- EPPK1 (epiplakin 1)
- EPS8L2 (EPS8 signaling adaptor L2)
- ETS1 (ETS proto-oncogene 1, transcription factor)
- F10 (coagulation factor X)
- F13A1 (coagulation factor XIII A chain)
- F5 (coagulation factor V)
- FAS (Fas cell surface death receptor)
- FBXW2 (F-box and WD repeat domain containing 2)
- FDXR (ferredoxin reductase)
- FGFBP1 (fibroblast growth factor binding protein 1)
- FN1 (fibronectin 1)
- FRS2 (fibroblast growth factor receptor substrate 2)
- FUT1 (fucosyltransferase 1 (H blood group))
- GALNT5 (polypeptide N-acetylgalactosaminyltransferase 5)
- GATA2 (GATA binding protein 2)
- GBA2 (glucosylceramidase beta 2)
- GDF15 (growth differentiation factor 15)
- GEM (GTP binding protein overexpressed in skeletal muscle)
- GLRX (glutaredoxin)
- GLUL (glutamate-ammonia ligase)
- GNL3L (G protein nucleolar 3 like)
- GRN (granulin precursor)
- HBA1 (hemoglobin subunit alpha 1)
- HEXIM1 (HEXIM P-TEFb complex subunit 1)
- HLA-B (major histocompatibility complex, class I, B)
- HMOX1 (heme oxygenase 1)
- HSPA4L (heat shock protein family A (Hsp70) member 4 like)
- IP6K2 (inositol hexakisphosphate kinase 2)
- IRF6 (interferon regulatory factor 6)
- IRS2 (insulin receptor substrate 2)
- ITGB8 (integrin subunit beta 8)
- LACC1 (laccase domain multifunctional purine nucleosidase 1)
- LRATD2 (LRAT domain containing 2)
- LRP10 (LDL receptor related protein 10)
- MAFF (MAF bZIP transcription factor F)
- MAPKBP1 (mitogen-activated protein kinase binding protein 1)
- MATR3 (matrin 3)
- MDM2 (MDM2 proto-oncogene)
- MIMS2 (mitochondrial inner membrane structural 2)
- MRC2 (mannose receptor C-type 2)
- MSX1 (msh homeobox 1)
- NAT1 (N-acetyltransferase 1)
- NR4A2 (nuclear receptor subfamily 4 group A member 2)
- OSGIN1 (oxidative stress induced growth inhibitor 1)
- PBXIP1 (PBX homeobox interacting protein 1)
- PDCD4 (programmed cell death 4)
- PER2 (period circadian regulator 2)
- PGBD2 (piggyBac transposable element derived 2)
- PHLDA3 (pleckstrin homology like domain family A member 3)
- PIWIL2 (piwi like RNA-mediated gene silencing 2)
- PLCD1 (phospholipase C delta 1)
- PLCL2 (phospholipase C like 2)
- PLK2 (polo like kinase 2)
- PML (PML nuclear body scaffold)
- PPARD (peroxisome proliferator activated receptor delta)
- PPP1R3D (protein phosphatase 1 regulatory subunit 3D)
- PREPL (prolyl endopeptidase like)
- PRG4 (proteoglycan 4)
- PTGES (prostaglandin E synthase)
- PTRHD1 (peptidyl-tRNA hydrolase domain containing 1)
- RAB27B (RAB27B, member RAS oncogene family)
- RAB40C (RAB40C, member RAS oncogene family)
- RAET1G (retinoic acid early transcript 1G)
- RASSF2 (Ras association domain family member 2)
- RBIS (ribosomal biogenesis factor)
- RFX7 (regulatory factor X7)
- RHOD (ras homolog family member D)
- RND3 (Rho family GTPase 3)
- RRM2B (ribonucleotide reductase regulatory TP53 inducible subunit M2B)
- RWDD3 (RWD domain containing 3)
- RYBP (RING1 and YY1 binding protein)
- SAT2 (spermidine/spermine N1-acetyltransferase family member 2)
- SCNM1 (sodium channel modifier 1)
- SERPINB5 (serpin family B member 5)
- SESN1 (sestrin 1)
- SESN2 (sestrin 2)
- SLC30A1 (solute carrier family 30 member 1)
- SLC44A2 (solute carrier family 44 member 2 (CTL2 blood group))
- SLC5A3 (solute carrier family 5 member 3)
- SNAI1 (snail family transcriptional repressor 1)
- SP6 (Sp6 transcription factor)
- SPRYD4 (SPRY domain containing 4)
- SQSTM1 (sequestosome 1)
- STX16 (syntaxin 16)
- TAP1 (transporter 1, ATP binding cassette subfamily B member)
- TBX3 (T-box transcription factor 3)
- TDG (thymine DNA glycosylase)
- TGFBR3 (transforming growth factor beta receptor 3)
- TMOD2 (tropomodulin 2)
- TNFRSF10B (TNF receptor superfamily member 10b)
- TNFRSF10D (TNF receptor superfamily member 10d)
- TNFSF9 (TNF superfamily member 9)
- TOB1 (transducer of ERBB2, 1)
- TP53 (tumor protein p53)
- TP53I3 (tumor protein p53 inducible protein 3)
- TPST1 (tyrosylprotein sulfotransferase 1)
- TRAF4 (TNF receptor associated factor 4)
- TRIM21 (tripartite motif containing 21)
- TRIM3 (tripartite motif containing 3)
- TRPM4 (transient receptor potential cation channel subfamily M member 4)
- TSPYL1 (TSPY like 1)
- TUFT1 (tuftelin 1)
- TYSND1 (trypsin like peroxisomal matrix peptidase 1)
- WSB1 (WD repeat and SOCS box containing 1)
- ZBTB5 (zinc finger and BTB domain containing 5)
- ZFAND2A (zinc finger AN1-type containing 2A)
- ZNF296 (zinc finger protein 296)
- ZNF408 (zinc finger protein 408)
- ZNF627 (zinc finger protein 627)
- ZNF697 (zinc finger protein 697)
- ZNF700 (zinc finger protein 700)
- ZNF808 (zinc finger protein 808)

Down-regulated or lower (143):
- ADAM19 (ADAM metallopeptidase domain 19)
- ADGRF1 (adhesion G protein-coupled receptor F1)
- ALPK3 (alpha kinase 3)
- AMD1 (adenosylmethionine decarboxylase 1)
- ANLN (anillin, actin binding protein)
- ARHGAP11A (Rho GTPase activating protein 11A)
- ARHGAP19 (Rho GTPase activating protein 19)
- ASPM (assembly factor for spindle microtubules)
- ATAD5 (ATPase family AAA domain containing 5)
- AUNIP (aurora kinase A and ninein interacting protein)
- AURKA (aurora kinase A)
- AURKB (aurora kinase B)
- BIRC5 (baculoviral IAP repeat containing 5)
- BRCA1 (BRCA1 DNA repair associated)
- BUB1 (BUB1 mitotic checkpoint serine/threonine kinase)
- BUB1B (BUB1 mitotic checkpoint serine/threonine kinase B)
- CBX6 (chromobox 6)
- CCDC77 (coiled-coil domain containing 77)
- CCDC85B (coiled-coil domain containing 85B)
- CCNA1 (cyclin A1)
- CCNA2 (cyclin A2)
- CCNB1 (cyclin B1)
- CCNB2 (cyclin B2)
- CDC20 (cell division cycle 20)
- CDC25B (cell division cycle 25B)
- CDC25C (cell division cycle 25C)
- CDC6 (cell division cycle 6)
- CDC7 (cell division cycle 7)
- CDCA2 (cell division cycle associated 2)
- CDCA3 (cell division cycle associated 3)
- CDCA8 (cell division cycle associated 8)
- CDKN3 (cyclin dependent kinase inhibitor 3)
- CENPE (centromere protein E)
- CENPF (centromere protein F)
- CEP55 (centrosomal protein 55)
- CIP2A (cellular inhibitor of PP2A)
- CKAP2L (cytoskeleton associated protein 2L)
- CLSPN (claspin)
- CSPP1 (centrosome and spindle pole associated protein 1)
- CYP24A1 (cytochrome P450 family 24 subfamily A member 1)
- DBF4 (DBF4-CDC7 kinase regulatory subunit)
- DCLRE1A (DNA cross-link repair 1A)
- DEPDC1 (DEP domain containing 1)
- DERPC (DERPC proline and glycine rich nuclear protein)
- DIAPH3 (diaphanous related formin 3)
- DLGAP5 (DLG associated protein 5)
- DONSON (DNA replication fork stabilization factor DONSON)
- ECT2 (epithelial cell transforming 2)
- ERRFI1 (ERBB receptor feedback inhibitor 1)
- ESCO2 (establishment of sister chromatid cohesion N-acetyltransferase 2)
- EXO1 (exonuclease 1)
- FAM111B (FAM111 trypsin like peptidase B)
- FAM161A (FAM161 centrosomal protein A)
- FAM53B (family with sequence similarity 53 member B)
- FANCA (FA complementation group A)
- FANCG (FA complementation group G)
- FOXM1 (forkhead box M1)
- FYTTD1 (forty-two-three domain containing 1)
- G2E3 (G2/M-phase specific E3 ubiquitin protein ligase)
- GAS2L3 (growth arrest specific 2 like 3)
- GEN1 (GEN1 structure-specific endonuclease)
- GGA2 (golgi associated, gamma adaptin ear containing, ARF binding protein 2)
- GMNN (geminin DNA replication inhibitor)
- GPSM2 (G protein signaling modulator 2)
- GRK5 (G protein-coupled receptor kinase 5)
- GRK6 (G protein-coupled receptor kinase 6)
- GTSE1 (G2 and S-phase expressed 1)
- HJURP (Holliday junction recognition protein)
- INCENP (inner centromere protein)
- IRX4 (iroquois homeobox 4)
- IVNS1ABP (influenza virus NS1A binding protein)
- KIF18A (kinesin family member 18A)
- KIF18B (kinesin family member 18B)
- KIF20A (kinesin family member 20A)
- KIF20B (kinesin family member 20B)
- KIF22 (kinesin family member 22)
- KIF2C (kinesin family member 2C)
- KIFC1 (kinesin family member C1)
- KMT5A (lysine methyltransferase 5A)
- KNL1 (kinetochore scaffold 1)
- KNSTRN (kinetochore localized astrin (SPAG5) binding protein)
- KSR2 (kinase suppressor of ras 2)
- LMO4 (LIM domain only 4)
- LSM14B (LSM family member 14B)
- M1AP (meiosis 1 associated protein)
- MCM10 (minichromosome maintenance 10 replication initiation factor)
- MCM8 (minichromosome maintenance 8 homologous recombination repair factor)
- MCPH1 (microcephalin 1)
- MELK (maternal embryonic leucine zipper kinase)
- MLPH (melanophilin)
- MT2A (metallothionein 2A)
- MTUS1 (microtubule associated scaffold protein 1)
- MYC (MYC proto-oncogene, bHLH transcription factor)
- NDC80 (NDC80 kinetochore complex component)
- NEIL3 (nei like DNA glycosylase 3)
- NRP1 (neuropilin 1)
- NUF2 (NUF2 component of NDC80 kinetochore complex)
- PCLAF (PCNA clamp associated factor)
- PKN3 (protein kinase N3)
- PLK1 (polo like kinase 1)
- POC1A (POC1 centriolar protein A)
- PRC1 (protein regulator of cytokinesis 1)
- PROSER3 (proline and serine rich 3)
- PSRC1 (proline and serine rich coiled-coil 1)
- PTTG1 (PTTG1 regulator of sister chromatid separation, securin)
- RAD51 (RAD51 recombinase)
- RAD54L (RAD54 like)
- RBBP8 (RB binding protein 8, endonuclease)
- RFLNB (refilin B)
- RGS3 (regulator of G protein signaling 3)
- RIOK3 (RIO kinase 3)
- RMND5B (required for meiotic nuclear division 5 homolog B)
- RNF115 (ring finger protein 115)
- RNF138 (ring finger protein 138)
- RRM2 (ribonucleotide reductase regulatory subunit M2)
- RTEL1 (regulator of telomere elongation helicase 1)
- SAPCD2 (suppressor APC domain containing 2)
- SASS6 (SAS-6 centriolar assembly protein)
- SCLT1 (sodium channel and clathrin linker 1)
- SCNN1A (sodium channel epithelial 1 subunit alpha)
- SGO1 (shugoshin 1)
- SGO2 (shugoshin 2)
- SKA2 (spindle and kinetochore associated complex subunit 2)
- SLC38A2 (solute carrier family 38 member 2)
- SMAD3 (SMAD family member 3)
- STC2 (stanniocalcin 2)
- STIL (STIL centriolar assembly protein)
- TBC1D30 (TBC1 domain family member 30)
- TIAM1 (TIAM Rac1 associated GEF 1)
- TNS4 (tensin 4)
- TOP2A (DNA topoisomerase II alpha)
- TPX2 (TPX2 microtubule nucleation factor)
- TRAIP (TRAF interacting protein)
- TRIM37 (tripartite motif containing 37)
- TRIM7 (tripartite motif containing 7)
- TTK (TTK protein kinase)
- TYRO3 (TYRO3 protein tyrosine kinase)
- UBE2C (ubiquitin conjugating enzyme E2 C)
- USP1 (ubiquitin specific peptidase 1)
- USP37 (ubiquitin specific peptidase 37)
- WDR76 (WD repeat domain 76)
- WNT16 (Wnt family member 16)
- ZGRF1 (zinc finger GRF-type containing 1)
